Cetylpyridinium Bromide-119 mg/kg in Water-Rat-Liver-3d
Rattus norvegicus, Enrichr library DrugMatrix

Set type: genes differentially expressed in rat or human cells and tissues after a compound
Resource: https://ntp.niehs.nih.gov/drugmatrix/

Up-regulated or higher (319):
Azgp1, Pop5, Acox1, Gcgr, Ak2, Tacr1, Klkb1, Nipsnap1, Arl1, Mrpl53, C1s, Cdo1, Commd6, Trappc6a, Pmvk, Gstp1, Erlin1, Sdf2l1, C4bpa, Psmd3, Gck, Copb2, Acaa1b, Apoe, Trpm7,
Sds, Tmem176a, Cth, Ebp, Acp3, Hspe1, C5h1orf50, Mtarc2, RGD1309362, Ntmt1, Rpsa, Stard10, Acadvl, Tsc22d1, Il6r, Iah1, Parp16, Prodh2, Kti12, Ppp1r3c, C2, Psme1, Mgst1, Cisd1, Cfi,
Foxa3, Rps6, Echdc2, Jam2, Retreg1, Cdc50a, Kdelr1, Psma6, Lypla1, Rnaset2, Rpl32, Nudt4, Pck1, Mpc1, Srsf5, Dnaja2, Mrpl9, Cd302, Adra2b, Ctsh, Asgr1, Ctbs, Tsku, Ybx1, Clpp,
Mgat1, Pbld1, Nr1h4, Psmd2, Chka, S100a9, Cdc42ep4, LOC679725, Rps17, Ppp1cb, Ctsl, Lamtor2, Atp5po, Tpt1, Pecr, Enc1, Acsl4, Nlgn2, Rbis, Fgf9, Mrps5, Acaa2, Rab17, Cyp2a2, Psme4,
Rbpms, Rpl39, Sult1a1, Os9, Auh, Rps5, Slc27a2, Ets2, Rbp1, Popdc2, Bet1, Psmb10, Hadh, Hacl1, Acsl1, Apoc1, C1h11orf58, Alas1, Ugt2b15, Cd63, Acads, Cyp51, Timm10, Hmga2, Rnh1,
F5, Zfp354a, Fbp1, Orm1, Emc3, Cdc50b, Slc22a7, Serpina3n, Sigmar1, Prdx1, Slc39a4, Ehhadh, Ldha, Snx5, Sar1b, Exosc4, Suclg1, Gc, Slpi, Gnmt, Tm4sf4, Myh9, Pnrc1, Atp1b1, Mcrip2,
Adprs, Cyp2c6, Tmem11, Ppa1, Herpud1, Aldh6a1, Ppcs, F10, Fabp1, Rnf139, Inmt, Wbp1l, Etfb, Clpx, Smad5, Rnf8, Hadhb, Trap1, Pttg1ip, Vmp1, Cyp3a23-3a1, Ethe1, Cmbl, Pkdcc, Adora3,
Chpt1, Tnfrsf12a, Fh, Adh1c, Rcl1, Vtn, Aspg, Ube2g2, Cbr4, Slc25a25, Retsat, Bsg, Acox2, Creg1, Tsc22d3, Tpd52l2, Lyz2, Ppp4r3a, Amacr, Tat, Uox, Slc10a1, Itih3, Dhrs1, Ghdc,
Pfdn5, Hsd3b7, Fetub, Fasn, Gda, Arf5, Psmb4, Serpina10, As3mt, Nr1i2, Slco2b1, Fgb, Sdhb, Pnpla2, Gsta3, Samm50, Mbl1, Lrp11, Rnase4, RGD1565889, Acta2, Tmem38b, G6pc1, Cox18, Nit2,
Gchfr, Zfp189, Igfbp2, Serping1, Polg2, Crem, UGT1A6, Cox7b, Hmgcr, Nubp1, Cyp8b1, Dstn, Acsm2, Tmem256, RGD1564906, Nit1, Dram2, Bola1, Fbxw5, Ifrd1, Tbca, Ndufv2, Dohh, Scp2, Selenof,
Lsr, Rapgef5, Csrp1, Upb1, Prodh1, Rhoa, Tmem14c, Cyp7a1, Fmo5, Lmbrd1, Sult1e1, Acadl, Tmem150a, Lrp1, Rbm8a, Cyp17a1, Ltap1, Cyp2e1, Ahcy, Rps3a, Tgoln2, Apcs, Cops4, Rps10, Hexa,
Lurap1l, Mat1a, Hsd17b10, Pdk1, Cdkn1a, Mfsd2a, Nupr1, Mrpl16, Txndc12, Tmt1a, Decr1, Nrbp2, Ftcd, Gls2, Txndc15, Serpina11, Glul, Pxmp2, Echdc1, Sec22b, Ppp1ca, Psmb7, Dapk1, Dpyd, Fth1,
Kgd4, Psma2, Glod5, Ndfip1, Slc38a4, Rdh16, Mat2b, Tmem134, Atp5f1d, Sumo3, Pla1a, Ca5a, Kdelr2, Grpel1, C17h6orf62-ps1, SULT1C1, Apoa1, Hsd17b6, Btf3

Down-regulated or lower (281):
Aadac, Abcb11, Abcc2, Abcc6, Acat1, Acp2, Adss2, Adtrp, Akr1a1, Akr1c14, Akr1d1, Akr7a3, Alad, Alas2, Alcam, Aldh3a2, Amfr, Anpep, Aox1, Apoa2, Arf4, Arg1, Arhgef19, Asgr2, Atp5f1c,
Atp5mc2, Atp5mc3, Baat, C13h1orf115, C4bpb, C9, Ca3, Cavin3, Ccdc126, Ccdc47, Cdh1, Cdh17, Cdip1, Cdipt, Chmp5, Churc1, Cib1, Cideb, Clp1, Cnot8, Comt, Copa, Cops9, Copz1, Cp,
Cpb2, Cpn1, Creld2, Crym, Csad, Ctdsp1, Cxcl12, Cxxc5, Cyb5a, Cycs, Cyp1a2, Cyp2c11, Cyp2c22, Cyp3a18, Cyp4f6, Dab2ip, Dcxr, Ddc, Ddx1, Ddx6, Dgat2, Dhrs3, Dhtkd1, Dio1, Dpys,
Dus1l, Dynlt3, Ebpl, Echs1, Eef1b2, Egln1, Eif2s1, Ephx1, Ephx2, Esd, Fabp7, Fads1, Farsb, Fbxo9, Foxa2, Furin, G0s2, Gabarap, Gamt, Gbe1, Gclm, Gdi2, Gk, Glyatl2, Gnb1,
Gne, Gnpnat1, Gsta2, Gstm1, Gucy1b2, Guk1, Haao, Hal, Hao2, Havcr1, Hmgn1, Hp, Hprt1, Hrg, Hsbp1, Hsd17b2, HSD3B, Hspa5, Hspa8, Ibsp, Icam1, Id3, Il1rap, Ip6k1, Isca2,
Itih4, Itpa, Jade1, Kank1, Khk, Pnp, Kmt2b, Lamp1, Lcat, Ldhal1, Lgals8, Lipc, Lman1, LOC100125365, LOC120101643, LOC302085, LOC685548, Mag, Mal2, Manf, Map2k5, Med25, Mfn2, Micos10, Mif,
Mrfap1, Mrpl15, Mrps16, Mrps24, Mrps33, Msmo1, Msrb1, Mtarc1, Mvd, Mvk, Ndufa5, Ndufaf8, Ndufb10, Ndufb11, Ndufb8, Nedd4, Nfe2l2, Nipsnap3a, Nme2, Nnt, Notch2, Npc2, Nr1h3, Nrep, Nsdhl,
Ola1, Osgin1, P4hb, Pabir1, Pah, Pdia3, Pdia4, Pemt, Pfkfb1, Pgam1, Pgap6, Pigr, Pitpnb, Pklr, Plau, Plbd2, Plg, Polr2i, Pon1, Pon2, Ppp2r5e, Prph, Psmc1, Psmc2, Psmg1,
Ptcd3, Pts, Puf60, Pyroxd2, Rab29, Ran, Rarres2, Rbbp6, Rbbp7, Rcbtb2, Reep6, Reln, RGD1565157, Rnf10, Rpl18, Rpl23, Rpl6, Rps15, Rps19, Sc5d, Sdf4, Sec11a, Sec11c, Selenop, Selenow,
Sephs2, Serp1, Serpina3c, Serpind1, Sert1, Shmt2, Slc22a18, Slc25a10, Slc25a30, Slc40a1, Slc66a2, Slc6a13, Smim14, Smpd1, Snw1, Snx3, Sod1, Sparc, Spcs3, Spp2, Srm, Ssna1, Ssr2, St3gal6, Stac3,
Stbd1, Stmn1, Sts, Sult2a1, Swi5, Taldo1, Tcp1, Thada, Thbs4, Tmed2, Tmed9, Tmem50a, Tram1, Ttn, Tubb4b, Txn1, Ubl4a, Ufsp2, Ugdh, Ugp2, Urah, Vdac3, Vegfa, Vkorc1, Wbp2,
Wfdc2, Xylb, Yipf1, Zeb1, Zfp36l1, Zfp410
